Gene list: Pten KO mouse GSE64303 sample 2254
Species: Mus musculus
Database: Enrichr library Gene Perturbations from GEO
Study: GSE64303
Set type: genes differentially expressed after knockdown, knockout, mutation or overexpression of the named gene
Resource: http://www.ncbi.nlm.nih.gov/geo/

Up-regulated or higher (291):
2210411A11Rik 5830436I19RIK 6030422H21Rik A130038J17Rik A530030E21Rik A930035E12RIK Abhd1 Abhd14b Acbd7 Adipoq Agtr1a Ak8 Aldh1a3 Alpl Amy1 Ang Angpt1 Ankrd1 Anxa8 Apoc2 Apod Aqp5 Aqp7 Areg Arfgef3
Arg1 Arg2 Arrdc4 Atp10a Atp2c2 Atp6v1b1 AU014972 BB114814 BC016579 BC147527 Bco2 Bdh1 Bik Bst1 Btbd35f5 Btn1a1 C6 Ca2 Ca5b Calml4 Ccl17 Cd177 Cd200 Cd55 Cd5l
Cdc50b Cdhr1 Cdo1 Ceacam10 Cel Cfd Chil3 Chrdl2 Chrnb1 Chst1 Cidea Cited1 Cldn7 Clec2g Clec4d Clic6 Cmbl Cmpk2 Cracdl Creb3l1 Crym Csn1s1 Csn1s2a Csn2 Csn3
Csprs Ctsr Cxcl13 Cxcl15 Cxcl3 Cxcr3 Cyb561 Cyp24a1 Cyp2d22 Cyp2f2 Cytl1 D130037M23Rik D18ERTD232E D5Ertd121e Depp1 Dkkl1 Dmkn Duoxa1 Dynap E330020D12Rik E430014B02Rik Eaf2 Ear12 Eda2r Lbp
Esyt3 Fabp3 Fam110a Fam167a Fam174b Fam20c Fcgbp Fgb Fgg Folr1 Foxa1 Foxi1 Fpr1 Fpr2 G530011O06Rik Galnt15 Gbp6 Gca Gipc2 Glycam1 Gm12863 Gm13889 Gm15417 Gm8369 Gm9706
Gngt2 Gpnmb Gpr15lg Gpr171 Gpx3 H2-Q2 H2-T24 H2bc13 H2bc4 H3c14 H3c15 H4c2 Havcr2 Hepacam2 Herc6 Hey1 Hhipl2 Hilpda Hmgcs2 Hp Ido1 Ifi209 Ifi27l2a Ifi44 Ifih1
Ifit1 Ifit1bl1 Ifit2 Ifit3 Ighg Ighg1 Ighg2b Igkv6-23 Igkv8-30 Il10 Il18r1 Irf7 Irgm2 Isg15 Itih2 Jchain Jdp2 Kcne2 Klk11 Klra17 Krt7 Lalba Lao1 Lcn2 Lgals3
Lgals3bp Lgals9 Lipa Lipo1 LOC102634034 Lrg1 Lrrc36 Ltf Ly6a Ly6d Lypd8l Mansc1 Marveld2 Mela Mfge8 Mid1 Mlkl Mmp12 Ms4a4b Ms4a4c Ms4a8a Muc1 Mup7 Mx1 Myb
Nqo1 Ear2 Oas1a Oas2 Oas3 Oasl1 Oasl2 Olah Olfm4 Olr1 Otop1 Padi4 Pcdha2 Pde7b Pde9a Per1 Phf11d Pigr Pkib Plac8 Plac9 Plcxd2 Plet1 Plin2 Podxl
Pou2af1 Ppp1r3e Prlr Prom1 Ptprz1 Ptx3 Rab3ip Rasef Rasgef1c Rgcc Rgs13 Rhpn2 Cck Rnf125 Rsad2 Rtp4 S100a8 S100a9 S100g Saa1 Scnn1b Sec16b Sectm1a Sftpd Sgms2
Spp1 Slc10a6 Slc16a12 Slc28a3 Slc34a2 Slc45a3 Slfn1 Slfn3 Slfn4 Slfn8 Slitrk4 Slpi Sowahb Sp100 Spaca9 Spint1 Spns2 Stc2 Tc2n Timp4 Tlcd4 Tlr3 Tm4sf1 Tmc4 Tmem252
Tnc Tox2 Tox3 Tph1 Trf Trim25 Trim30d Ttc6 Ube2l6 Unc5cl Usp18 Vsig4 Wap Wfdc2 Wfdc3 Zbp1

Down-regulated or lower (309):
2810037O22Rik 2810459M11Rik 5730409N24Rik 9130022E09 9430040K09Rik 9630010G10Rik A330033J07Rik Actg2 Adamts18 Adamts20 Adamts7 Adamts9 Adgrb2 Adgrg2 Afap1l2 Ahcy Aim2 Akap19 Aldh1a7 Aldh1l2 Alox12e Aplnr Apoc1 Apol7a Apol7c
Arrb1 Arsj Art4 Arxes1 Asxl3 BC005561 Bdnf Bgn Bicc1 Bmp7 C130057M05Rik C1qtnf12 C230098O21Rik C77405 Calca Cald1 Calml3 Capn6 Casq1 Ccdc110 Ccdc80 Ccl11 Ccn4 Ccnd2 Ccng2
Cd70 Cdh11 Cdh2 Cdkn1c Cenpe Chadl Chst9 Ckap2 Clca1 Clip3 Cma1 Col11a1 Col13a1 Col14a1 Col16a1 Col17a1 Col1a1 Col1a2 Col3a1 Col4a1 Col4a2 Col4a5 Col4a6 Col5a1 Col5a2
Col6a1 Col6a2 Col7a1 Col9a2 Col9a3 Colgalt2 Cpa3 Cpa6 Cpxm1 Crabp1 Crispld1 Crispld2 Crlf1 Csrp1 Cth Ctnnd2 Ctsk Cttnbp2 Cx3cr1 Cyp1b1 Dag1 Dbp Dctd Dnph1 Dpysl3
Dsc2 Dsc3 Efhc1 Egfl6 Egr2 Elovl4 Emid1 Epb41l3 Epha4 Ephb6 Fam199x Fam89a Fat2 Fbln2 Fbln7 Fbn2 Fbxo32 Frem2 Fst Fstl1 Fus Galnt18 Gjb2 Glrb Gm15867
Gm19966 GM20265 Gm266 Gm2897 Gm3373 Gnai1 Gpc3 Gpr153 Gprasp2 Gprin3 Gpx8 Grb14 Gria3 Gstm5 H19 Hal Has2 Hba-a1 Hbb-b1 Hmcn1 Hs6st2 Htra1 Hunk Id4 Igfbp2
Igfbp3 Igsf3 Il17b Iqschfp Irx4 Ism1 Itga6 Itih5 Itm2a Kank4 Kcnj13 Kcnk2 Kif20a Klhl29 Klra3 Krt15 Krt23 Krt5 Lama1 Lama2 Lamp5 Lgals7 Lgr6 LHFP Lmo1
Lmo4 LOC100503244 LOC100505088 LOC624295 Lpar6 Lratd1 Lrch2 Ltb4r2 Lum Macroh2a2 Maob Map2 Marchf3 Matn2 Mdk Hgf Mgp Mki67 Mmp2 Moxd1 Mycn Myl9 Ndp Neurl3 Nkd2
Arc Nrep Ntng1 Ociad2 Olfml3 Osr1 Mia P3h3 Pabpc4l Padi3 Pappa Pard6g Pbk Pcdh18 Pcdhgc4 Pdgfrl Pdk4 Pdlim3 Pdpn Perp Phlda3 Phldb2 Pierce1 Piwil2 Plek2
Plekhb1 Plod2 Pm20d1 Ppic Ppp1r10 Ppp2r2b Prdm5 Prmt1 Prph Psat1 Pthlh Ptk7 Pycr1 Rai2 Rassf10 Rbms3 Rbp1 Rcn1 Rdh10 Reln Rerg Rin2 Rmdn2 Rnase1 Rnase2a
Rps4l Rspo1 Rtn1 S100a14 Sbspon Scara3 Sema4c Serpinb11 Serpinf1 Serpinh1 Sh3tc2 Shc4 Slc38a4 Slc6a15 Slc7a5 Slit2 Smarca1 Smarca2 Smim48 Snai2 Sostdc1 Sparc Speer8-ps1 Srpx Sspn
St8sia6 Supt16 Syt9 Tagln Tbx2 Tcea3 Tceal3 Tenm3 Tes Tex36 Tfap2c Tgfb1i1 Thbs1 Them5 Tmem130 Tnfrsf11b Tnfsf11 Tnfsf9 Tnmd Tns4 Tril Trim29 Trpm3 Tspan6 Ucn2
Vcan Vldlr Vwa1 Wif1 Wnt6 Xist Zfhx4 Zfp146 Zfp365
